Organism: Homo sapiens
Source: Harmonizome dataset Tahoe Therapeutics Tahoe 100M Perturbation Atlas
Set type: drug perturbation
Association: gene-drug perturbation associations by differential expression of gene following drug perturbation
Measurement: gene expression by RNA-seq

Increased expression (100):
BTBD9, EGLN3, RUNX1, CHST11, ASPH, PGK1, SNTB1, HSP90B1, PHF3, ZMYND8, PRELID2, ARHGAP26, STK39, GBE1, RAD51B, MEIS2, IFNGR1, NRIP1, LPP, TRIO, SORBS1, ZBTB20, RNF43, UBAC2, B4GALT5,
ZMYM2, STS, PRKCA, SAMD12, PLOD2, PTGR1, GCLC, ABCA1, FAT1, DDX60, NCKAP5, PARP14, DENND4C, FNDC3B, TBL1XR1, LRCH1, GMDS, ZDHHC20, P4HA1, MSI2, AGAP1, DDX17, PARP4, NR6A1, PDIA3,
ABHD2, RALGAPA2, SMYD3, PTK2, LRBA, BICRAL, TXNRD1, WWOX, TXNIP, ARHGAP32, RHOBTB3, MAN1A1, HIVEP3, ERRFI1, CCDC146, EHF, KIF16B, ARGLU1, ARHGAP12, MBOAT2, SBF2, KLF5, RNF149, KMT2C, EHBP1,
PIAS1, UTY, PATJ, MYO10, ERO1A, LDHA, PTEN, SPIDR, ENO1, MEF2A, PCCA, SYNE2, ATXN1, TAS2R14, FMN1, MGAT5, KLF3, AOPEP, ALPK1, ABLIM1, NDFIP2, PTBP3, UBR2, IGF1R, TBPL1

Decreased expression (100):
- EGR1 (early growth response 1)
- ANXA2 (annexin A2)
- LMO7 (LIM domain 7)
- RAB7A (RAB7A, member RAS oncogene family)
- INTS6 (integrator complex subunit 6)
- ERN1 (endoplasmic reticulum to nucleus signaling 1)
- EZR (ezrin)
- P4HB (prolyl 4-hydroxylase subunit beta)
- SQSTM1 (sequestosome 1)
- FOS (Fos proto-oncogene, AP-1 transcription factor subunit)
- MYO1E (myosin IE)
- ARIH1 (ariadne RBR E3 ubiquitin protein ligase 1)
- HMGCS1 (3-hydroxy-3-methylglutaryl-CoA synthase 1)
- FTH1 (ferritin heavy chain 1)
- AREG (amphiregulin)
- MCTP1 (multiple C2 and transmembrane domain containing 1)
- CYP3A5 (cytochrome P450 family 3 subfamily A member 5)
- JUN (Jun proto-oncogene, AP-1 transcription factor subunit)
- LYZ (lysozyme)
- BLZF1 (basic leucine zipper nuclear factor 1)
- VMP1 (vacuole membrane protein 1)
- MORF4L2 (mortality factor 4 like 2)
- STAT3 (signal transducer and activator of transcription 3)
- ZCCHC7 (zinc finger CCHC-type containing 7)
- HM13 (histocompatibility minor 13)
- RABGEF1 (RAB guanine nucleotide exchange factor 1)
- CYSTM1 (cysteine rich transmembrane module containing 1)
- BAIAP2L1 (BAR/IMD domain containing adaptor protein 2 like 1)
- CCNL1 (cyclin L1)
- DDIT3 (DNA damage inducible transcript 3)
- FOSB (FosB proto-oncogene, AP-1 transcription factor subunit)
- HLA-B (major histocompatibility complex, class I, B)
- ANKHD1 (ankyrin repeat and KH domain containing 1)
- DNAJC15 (DnaJ heat shock protein family (Hsp40) member C15)
- SMAD3 (SMAD family member 3)
- MCL1 (MCL1 apoptosis regulator, BCL2 family member)
- SLC7A1 (solute carrier family 7 member 1)
- LDLR (low density lipoprotein receptor)
- ZSWIM6 (zinc finger SWIM-type containing 6)
- TMSB10 (thymosin beta 10)
- LOC102724023 (glutamine amidotransferase class 1 domain containing 3B)
- FTL (ferritin light chain)
- UBAP2 (ubiquitin associated protein 2)
- DNAJC3 (DnaJ heat shock protein family (Hsp40) member C3)
- C6orf132 (chromosome 6 open reading frame 132)
- TNFRSF10B (TNF receptor superfamily member 10b)
- RPL35A (ribosomal protein L35a)
- POLR2A (RNA polymerase II subunit A)
- MT2A (metallothionein 2A)
- GOSR2 (golgi SNAP receptor complex member 2)
- NABP1 (nucleic acid binding protein 1)
- ACTG1 (actin gamma 1)
- RIGI (RNA sensor RIG-I)
- LCN2 (lipocalin 2)
- RBCK1 (RANBP2-type and C3HC4-type zinc finger containing 1)
- CLDN4 (claudin 4)
- EIF2AK3 (eukaryotic translation initiation factor 2 alpha kinase 3)
- TNS4 (tensin 4)
- GDI2 (GDP dissociation inhibitor 2)
- COPA (coat protein complex I subunit alpha)
- SPAG9 (sperm associated antigen 9)
- RPL19 (ribosomal protein L19)
- NFKBIZ (NFKB inhibitor zeta)
- HSPA9 (heat shock protein family A (Hsp70) member 9)
- SEC31A (SEC31 homolog A, COPII component)
- HNRNPC (heterogeneous nuclear ribonucleoprotein C)
- TJP1 (tight junction protein 1)
- SPTBN1 (spectrin beta, non-erythrocytic 1)
- SP100 (SP100 nuclear body protein)
- TSC22D2 (TSC22 domain family member 2)
- MX2 (MX dynamin like GTPase 2)
- CXCL8 (C-X-C motif chemokine ligand 8)
- RPL23 (ribosomal protein L23)
- SEC24A (SEC24 homolog A, COPII component)
- ATF4 (activating transcription factor 4)
- BRD2 (bromodomain containing 2)
- WSB1 (WD repeat and SOCS box containing 1)
- UGDH (UDP-glucose 6-dehydrogenase)
- FOSL1 (FOS like 1, AP-1 transcription factor subunit)
- S100A10 (S100 calcium binding protein A10)
- RPL7L1 (ribosomal protein L7 like 1)
- RPS19 (ribosomal protein S19)
- FBXO39 (F-box protein 39)
- PPP1R15A (protein phosphatase 1 regulatory subunit 15A)
- IER2 (immediate early response 2)
- LLGL2 (LLGL scribble cell polarity complex component 2)
- STX5 (syntaxin 5)
- TUT7 (terminal uridylyl transferase 7)
- POF1B (POF1B actin binding protein)
- SCD (stearoyl-CoA desaturase)
- WASF2 (WASP family member 2)
- IGFBP3 (insulin like growth factor binding protein 3)
- OCLN (occludin)
- PERP (p53 apoptosis effector related to PMP22)
- NFX1 (nuclear transcription factor, X-box binding 1)
- KYNU (kynureninase)
- ARF4 (ARF GTPase 4)
- TRIB1 (tribbles pseudokinase 1)
- GAPDH (glyceraldehyde-3-phosphate dehydrogenase)
- COPB2 (coat protein complex I subunit beta 2)

Gene list: Simotinib_COLO 205
Simotinib perturbation in COLO 205 cell line (Tahoe Therapeutics)
